GSE236502 2 V 3 PACLITAXEL HUMAN
Homo sapiens, Enrichr library RummaGEO DrugPerturbations 2025

Study: GSE236502
Set type: genes differentially expressed after treatment with a drug or compound
Resource: https://rummageo.com/

Up-regulated or higher (650):
NIPA1, TMEM154, PITPNA, SGMS1, RASSF3, TNS1, RAB1A, RHOG, VAV1, RAP2C, PLEKHO1, CNRIP1, LPXN, SSBP4, CAPZA2, PKIG, DMRTC1B, GABARAP, PPP1R18, GARNL3, FOXP2, PLD3, GPX3, CXXC1, PIK3CG,
ARHGAP9, NPR1, CYTH3, CSGALNACT2, SLC61A1, MAN1C1, SCN1B, HIP1, TEC, CTSA, TUBB2B, EFHD1, RAP1B, UGT1A6, ATP8B4, RAB6C, ZNF385A, GNAS, SNX2, SLC16A6, NPL, SLC71A1, PIP4K2A, RHOA, TIAM1,
MOCS1, SLC28A2, FCN1, CELF2, PLXNC1, GMFG, ELAVL3, ANKRD40, DNAJA2, POTEJ, B4GALNT1, ARHGAP10, DDX5, CSF2RB, GAS6, CD37, QKI, LCN2, GNG2, GALNT11, FYB1, UCP2, TCF7L2, RASSF8, EPAS1,
C3AR1, B3GALNT1, TUBB3, ACTBL2, DNAJB5, RTN4, H3-5, MAP4K4, HIPK1, JDP2, LRRC8D, ZNF362, PDE7B, PLAU, WDR91, LGALS1, DAB2, CYRIB, CUEDC2, TLE4, MEF2C, FGFR1, NMT1, TOX4, NCF1,
GPX1, CTSZ, CLCN4, MAPRE3, HECA, PDGFA, WDFY4, SPI1, NAV3, OTUD7B, SNX24, C4A, MYO1F, ARL4C, MAP7D1, TGFB3, OAZ2, SPATA6, UBE2E2, ARRB2, RAB5C, RAB35, CACNA1A, EMP3, APBB1,
SELENOP, DSE, ARL11, SNTA1, ERO1B, CEBPA, ARL8A, ENTPD1, TIPE2, IGFBP7, ANXA6, ARHGAP22, RAB3IL1, USP2, OLR1, TIMP2, SMOX, TLN1, GAS1, CYP4F11, DSEL, KIAA0930, FILIP1L, CTSS, SLC12A5,
PICALM, TRIP12, ARHGAP23, SOS1, TSSK1B, FAM20C, PPT2, TLR8, FGF9, PTPRC, TM6SF1, CYBB, DENND5A, OSR1, PTPRS, KIF3C, IGF1, SLC37A2, CSMD1, MAP3K1, SLC12A4, RPL10L, VPS11, COLEC12, TBC1D9,
CHST11, RHOC, OSTF1, MEF2A, RNF130, SNX1, ACADL, NRROS, CAMK1D, ARPC2, PHC1, SPAG9, RHOB, CDH2, CXCL1, NFIA, KLF9, EMILIN2, ATP6V1C1, SOCS3, SELENON, MSR1, SNX3, BLNK, CHUK,
IKZF1, COL6A6, RENBP, ABCA1, MARK4, DENND2A, NDST2, CARD9, UBE2NL, TLR2, TSC22D3, GRID1, XDH, ABCA8, SH3KBP1, CA2, RAB11FIP5, SERPING1, PPP3CA, CLCNKB, C1S, ATOSB, SYNGR1, MTSS1, RRAS2,
SASH1, GNAI2, MICU3, PIK3R5, MORF4L1, TRPC4, HDAC5, LPL, MINDY3, ATP1B3, LAPTM5, SLCO3A1, RBM8A, BCL2L1, LRP12, FMNL3, WT1, ITGA9, KLF7, FMNL1, MAFB, TGFB1, NRP2, TCEANC2, FGF23,
HCLS1, BMP1, ITGAM, ACTR3, SNX10, VAT1, FBXL15, SLC38A1, ATP6V1A, PCBP3, CTXN1, SKAP2, TSPAN5, NAMPT, IMPDH1, COL1A2, PLCB2, CDK14, MACF1, CFL2, RAC2, RASSF2, ZFHX3, RCBTB1, ATOX1,
RRAGC, PXK, TINAGL1, GSTM5, CPEB4, CLMP, MAF, PRKCB, MYL9, RNFT1, GRAMD1A, PID1, RARG, MYH11, LTBP3, SMIM29, CR1L, RUSC2, AZIN2, FLII, SLC11A1, DKK2, RAB7B, ALOX5AP, MYEF2,
NINJ1, RGS19, ATP2A1, MYO5A, DPEP3, ADAP2, UGT1A7, MAP3K3, VCAN, TUBA1A, CTAGE1, TGM2, SLC7A8, RGPD1, TBCEL, ZC3H11B, VAV3, LYL1, RDX, RFTN1, C4B, FBLN2, OSBPL9, VAV2, NOVA1,
IGBP1C, NRXN3, HOMER3, ATP6V0C, CP, FAM78B, TMEM131L, GLTP, FAM219A, MTPN, PTGER1, TANC2, NFKBIA, KRT14, ZDHHC14, ARPC1B, LAPTM4A, RAB34, SLC10A6, SLC6A6, MERTK, KCNK13, FGR, BSN, RAB8B,
PRXL2C, PARVG, GRID2, NPTN, GRIK5, DNAAF9, CSNK2A3, ZSWIM8, NCF2, PDGFC, ATP1A3, RNF150, YWHAH, SMAP2, PLCG2, ITM2C, FKBP1A, C1D, HOXB3, ABCA3, BRD1, OSBPL11, PPP3R1, CYFIP2, CD36,
MRAS, COTL1, SLC35G5, ABHD1, KIFC3, MAP2K1, IRF5, PTPRA, GUCY1A1, GPM6A, HAND2, PBX3, TMEM65, CSF1R, SYT12, RCBTB2, PLEK, MITF, ADIPOR1, NR2E1, PTPRU, ABCF2-H2BK1, FTL, KRT80, MYO1G,
OLFM1, FAM20A, BIN1, MBNL2, PTPRM, CHKA, ZDHHC18, ITPR1, LRRC25, NLGN2, VAMP4, TTC7B, BNIP3, NR3C1, AKR1A1, AGPAT4, HTRA1, ACKR3, DLX6, HSPA1L, ITGB2, RSPO1, CPEB2, VIM, HEXA,
PRNP, ANKRD33B, NDFIP1, EMP1, IQSEC2, KIF20B, KLC3, SPEG, SLC29A1, MRC1, FES, ZEB2, ANXA1, STRA6, CXCL14, CMTM3, MYOF, CYBA, FERMT3, DOCK11, DPEP2, ASAP1, NKAIN1, SCGB1D1, ATP6V0D2,
AEBP1, FRMD4A, SFXN3, ADAMTS10, GPR137B, PHACTR2, HTRA2, RBMS1, PTEN, SCAMP5, RXRA, TLR7, CCDC80, ZNRF1, SBK1, GPC1, CELF4, ATP1A4, CHFR, APBB1IP, ANK2, PIANP, COL23A1, DCUN1D3, KDM6A,
TMX3, CTSH, PALM2AKAP2, PDE1B, ADPRH, GRINA, TNFSF12, AKT3, ACP5, VWF, SIRPA, PTGIS, BASP1, RAI14, TMEM151A, ABCC5, HHEX, HABP4, LSMEM1, ZNF347, CLSTN1, ARSG, UBTD1, STAC2, EPB41L1,
ARHGAP30, TBKBP1, BICD2, CTSF, MSN, MYO7A, FLNA, KCNJ5, CEBPB, TNRC6C, PLIN2, GSTM1, SLC38A12, SASH3, ACSL4, ATP6V1H, MSRB1, PLPPR2, CTTNBP2NL, EHD4, F13A1, NBEAL1, GAS7, DNAH8, CADM1,
TREML2, CXCR2, GFPT2, HOOK3, PACS1, LCP2, C3, NAV1, HIPK3, IFITM2, LIPJ, EVL, ADA, NR2F1, MMP2, FOLR2, ARHGAP15, BTG1, RETREG1, WAS, DOK2, DNM3, CBX6, STX11, PXMP2,
ADAM10, ADSS1, NCAPG, PITPNC1, APP, GALNT1, FLRT2, TNFAIP2, SPOP, HLA-G, BLVRA, BTK, ALCAM, CPQ, SGPL1, DCAF8L2, DOCK2, ATP7A, HCK, KCNN4, PSAPL1, DOCK10, CPEB1, EIF4G3, TPST2,
CCR3, UBD, DTX3, FBXL5, NCKAP1L, SCPEP1, SNX7, PREX1, EXT1, LILRA2, MAP1LC3A, PABPC3, DOCK4, PEA15, CAMK1, SH2B2, ARHGAP45, PURG, HAL, SAMD4A, SLC12A6, RRAGD, LDB2, RORA, ACTR1A,
STEAP3, MBNL1, TSPAN17, RAB14, NCF4, TSPAN4, THBS1, UNC5A, PLEKHO2, TENT4B, ELMO1, GPRC5B, CALM1, SNX18, P2RY6, TWIST1, CERT1, SH3BP5, PARP6, RAB6D, SPART, SMPDL3A, DAPK1, HOXB7, ATRNL1,
HPGDS, PAXBP1, CRYAB, ULK2, F7, CHIC2, LMO2, CHI3L1, LAMP2, TNFAIP8, STAB1, JAK3, BLTP3B, PKLR, TRPV2, MAFA, WIPF1, ELOVL5, FBXW7, WBP1L, GK3, MCTP1, FBXL2, CD81, AP1S2

Down-regulated or lower (1638):
GPR150, TRIQK, WSB2, TMC4, CCDC149, APOA1, MAPK1IP1L, TMEM125, KIAA1549, MRPL11, PIGT, MAP3K5, RAMP1, RPL7, FAM111B, ARHGAP33, SIPA1L2, VNN1, MAFK, CD164, RETNLB, SGSM3, RPL23A, SF3A2, SLC10A3,
SH2D3A, PLAUR, CA8, TMTC1, SECISBP2, GSTP1, ARR3, PECAM1, ESCO2, MAP2K3, CENPE, RAB25, TOMM6, SDHD, MISP, NDC1, CALCOCO2, MAP3K13, ADGRG5, ITGB1BP1, CASP3, DHPS, GAL3ST1, CENPU, BUB1,
ARFIP2, IMPA2, MGLL, DSCAML1, PPP1R35, IHH, CCNA2, B3GNT3, SERINC2, FAM174B, CST3, SPCS1, EPHX4, ADCY6, GPRIN2, MEP1A, SEMA4B, MTFP1, S100P, ARID3A, ICA1, COQ5, RPS29, SH3BP1, LIPH,
CDC42EP5, ING5, SLC35A3, SNU13, KIF2C, GALNT2, DIDO1, LY6E, HSP90B1, SGTA, STIM2, MYEOV, SPNS2, TACC1, SLC38A1, STAP2, TMBIM6, GSTO1, ABLIM1, DDX18, KIF20B, RET, TSPAN3, RPL41, CDK1,
ZWINT, BMP6, C9orf152, CREG1, FOXM1, CAMSAP3, BCL2L12, RAD21, TOPBP1, KDELR2, ANG, MRPL57, ARL6IP4, ITM2C, ASPM, CABLES2, MAB21L1, NDUFA10, MB, PWWP2B, BLOC1S4, PHF19, CCDC59, DEPDC1, THOC3,
CAPN9, FAM167A, FRZB, DEAF1, ARFGAP3, FAM32A, RAD51AP1, SCARB2, ARHGDIB, SLC43A1, KIF18B, ECSIT, F11R, SLX1B, POLK, RPL19, CEACAM5, PRR5L, DUS1L, SMIM31, DNAJC19, CNNM4, UPK3A, CENPH, FIRRM,
SEMA4D, NCAPD2, KIF23, FA2H, SLC39A11, RRM2, GNG10, SPDEF, SKOR1, RPS27A, HINT1, TMEM98, TMEM97, ERN2, IL34, ANKRD40CL, E2F8, CDKN2D, RPL23, LUM, PTPN18, PLCD3, PRRC1, R3HCC1, C1orf174,
HMGN2, NDUFB4, TNFRSF11B, GJB1, C11orf24, PRAC1, PLA2G12A, CBFA2T2, PLK1, TADA3, RUSF1, SPAG5, KLKB1, CCR6, AACS, SET, RPL27A, RPS12, TMBIM4, KRT8, H2AZ2, FCGBP, SUCLG1, PNPLA2, H2AX,
URAD, SACK1D, ZNF524, CENPM, SELENOH, RPS16, ALG12, YDJC, GTPBP6, CLDN7, ACY1, MXD3, CCNB1IP1, TMEM236, JPH1, BAIAP2L2, EMP2, BTN2A1, P2RY4, CLDN4, AURKB, DNPEP, PARM1, CBX3, MUC2,
POLD4, TEAD3, RPS28, RPL3, MELK, ZNF783, RPS4Y1, COX17, WDR25, DCTN6, SLC9D1, MCC, UACA, VIPR1, PRKCA, SLFN13, STARD4, DTYMK, ZDHHC12, SPPL2B, H1-0, CALML4, IL22RA1, INPP1, IBTK,
ELMO3, MXRA7, FBXO5, ERFE, RUMY4, TOX, RAB3B, FSTL4, RPL32, DUSP4, IL17RC, TMEM80, PDHX, UBXN6, DLGAP3, CCPG1, RALGPS2, DDX54, TFG, MMP24OS, RABAC1, DDTL, LRIG1, ETV4, ANXA2R,
EID1, NKX2-2, CDH17, CHAMP1, IFITM1, MTMR11, CDHR5, NELFCD, FIBCD1, BUB1B, LPCAT4, CAPN14, RACGAP1, CISD2, MRPS16, TSPAN13, IQCC, SIDT1, P4HA2, EGLN3, GPAA1, FAM114A1, NOL11, GOLGA8B, F3,
FAM110A, CDC42EP4, MAGEF1, VPS51, LASP1, SPINT1, MEI1, MPG, MRPL53, IDI1, PFKFB4, GEMIN4, HIGD2A, NFATC2IP, TXN2, MGST3, XRCC5, EPS8L2, PRSS3, PRPF38A, SPINT2, B3GNT5, RRP7A, DHX32, NRN1,
RHBDD2, S100G, STXBP1, PRR15, IGBP1, MLPH, ENTPD8, PPP1R1B, MKI67, GUCA2A, USP11, MRPL30, LMO7, GOLGA8O, TMEM176A, CARMIL1, BDH1, PIM3, RTF2, IRF3, MBOAT2, TAPBPL, FAR2, SH3D19, MRPL49,
PAK4, FUT6, KIF15, HOOK2, GPA33, SLX1A, ITPK1, KCNK6, RPS14, RPS23, HIGD1A, CXCL16, LRP10, LENG9, CARD10, PRDX4, FAAP100, C3orf52, COX6A1, CLSTN1, HRNR, CTSB, PPA1, WNT9A, PPIA,
PDZK1IP1, PHLDB3, OPTN, HLA-C, ADI1, REP15, RPS8, PPCS, NMI, LMF2, CLDN12, SMIM26, DHFR, SYT13, SUMF2, NDUFAF3, GHRH, TK1, C5orf15, SAPCD2, TAF7, UNC13B, HEBP2, NDUFA2, ZNF672,
KIF22, DACH1, FUCA2, CCNF, INSL4, ASS1, UQCRFS1, EMB, C1orf226, TFF1, ABCA10, LMNB2, SLC35E2B, ACOT13, NTSR1, WWC3, SMIM24, DNASE1, GID8, SPAM1, SARAF, B3GNT7, FAM13A, CHAF1A, NDUFA5,
PXMP2, LRP1B, DEPDC1B, TFCP2, IL4R, OTULINL, RAB3D, SYTL1, TAGLN2, NUMA1, CIB1, BRCA1, SEC61A1, GTSE1, PNMA1, ZNF57, ASGR1, HMCN2, SLC39A5, TSPAN1, CHDH, VDR, PTPRN2, COXFA4, ISG20,
ST6GALNAC1, MELTF, SFT2D2, MPST, PIGH, NQO1, RPL37, FOXA3, LGALS3BP, PDCD6, SMCO4, BTN3A2, TICRR, CYB5D2, GOLGB1, IGF2BP3, BTBD6, BMAL2, SERPINB1, YIPF2, SEC61B, ARMC9, SLC24A3, PTPRR, CDC42EP1,
NEK2, B2M, TRIM25, ATOH1, PRKCSH, PAWR, NFIL3, SLC12A8, CDC25C, VKORC1, TM4SF5, DLL4, TRIM40, IL1R2, CLCA2, GOLGA8A, APOBEC1, PMF1-BGLAP, SLC13A2, RAB15, FHL2, ATAD2, TNFRSF1A, SACK1E, SRSF8,
BTN3A3, CIRBP, IFI6, OAS1, CEP170B, MYRIP, ESRP2, MYO1A, POC1B-GALNT4, PHETA2, PIMREG, RNASE1, C2CD4B, DPM3, EMD, RPN2, CDKN3, CD109, NELFA, KALRN, C1orf210, TMEM184A, PIGZ, TXNDC5, MCM5,
SLC16A7, EEF1G, HACL2, GLTPD2, OCLN, ARRDC2, SLC1A1, KIF11, RAP1GAP2, KIFC1, CCNB2, KRT19, RARRES1, OGFOD3, TMEM176B, GPR35, PDXDC1, SH3YL1, NOL6, MIB2, IRF9, PCDH1, SLC25A6, PON3, FKBP11,
MUC3B, KCTD3, POLR1H, IL15RA, CA9, MNX1, NUP50, C16orf54, WHRN, VIL1, DHDDS, TTK, LCK, MCF2L, HS3ST3A1, CD59, C1D, RBM47, REG4, JUP, NT5E, CLDN23, CCNDBP1, HEPACAM2, UGT1A10,
NUP62, CEP70, ZNF395, TMEM92, RPP38, BABAM1, DYNLT1, TMUB1, PRADC1, TPSG1, CD68, MPC2, CAMK2N1, RPS3A, RPLP1, EFNA1, TMEM141, DLK2, MRPS18B, B4GALNT2, KCTD14, CLDN18, SMIM7, CRADD, RPL35A,
MESD, OXTR, NACA, RPS18, FUT3, GUCY2C, TRAFD1, SVIP, BCAS1, DGKQ, EAPP, HMG20B, VSIG10, BET1L, TPX2, DRC9, TBX10, ACSS2, EHF, ELAPOR1, CLEC4C, DNAJC22, NDUFB11, PCSK9, CDV3,
TAF1D, LTK, ESYT2, TNFSF10, HINT2, KLK12, NEURL1, DTX3L, ALDOC, D2HGDH, NELFB, OXA1L, PSMB10, PHPT1, MRPS35, GLMN, POLR1B, PCDH20, MDC1, GSKIP, WASF3, ANAPC13, GPANK1, MAL2, SDC4,
PDLIM4, STK24, C8orf82, HSH2D, RMP64, RAN, SLC50A1, NMU, CDCA2, SOD3, EMC10, PITX2, MIS18BP1, DENND2D, NOSTRIN, KRTCAP3, MGME1, CCDC85C, PLA2G4F, ADGRE5, CREB3L4, CIDEC, XTBD1, HSD11B2, C2CD4D,
ATP2A3, KXD1, MZT2B, EPHB6, RPL18, MUC13, LMAN2, ENDOD1, TINF2, UQCRH, MZT2A, POLR2D, ZXDC, GALE, HDAC1, APOD, MCM4, HPCAL1, LRRC17, TMEM179B, HLA-E, SPDL1, MAGED4B, SLC44A4, REEP4,
COPG1, PTGES3, APPL2, PPP1R11, SFXN1, PKP1, POGLUT3, MAP7, CIAO2B, UNC5CL, SELENOM, LRP5, POTEF, ACADVL, CDCA5, R3HDM4, FZD5, GLRX2, LXN, AQP3, CNGA3, RDH10, TMEM106C, PPDPF, GNE,
SFXN4, COL7A1, EEF1A1, CLEC18B, NOA1, SOWAHA, FABP2, SLC38A5, RECQL4, HSD17B11, SERPINA1, ITPKB, ARHGEF4, MRPL23, TLE5, STYK1, SLC35H1, IRAK1, APBA3, TRIM31, TRIM15, STMN1, SFI1, NCAPD3, NECTIN2,
MATN2, GLO1, NT5DC1, FXYD3, PIK3C2B, EIF1AX, DYNC2I2, PFKP, LGALS9, KDF1, ABO, PLEK2, TMEM14B, DDR1, SHCBP1, TMEM187, GUSB, JTB, MYRFL, TRIM56, NDUFC1, RAB1B, ECI1, MST1R, RNASEH2A,
FAM177B, FOXL1, TAF6, PDZD2, EIF3L, IRX2, RPL14, S100A13, RDH13, SPON1, RCC1L, HID1, SSR2, BTNL3, GALNT5, CYB5B, MOAP1, NLRC5, HNF1A, CLN3, B3GALT2, TPM4, CES2, FAM162A, CHI3L2,
RAB40B, ITPKA, LRWD1, HHLA1, ATP5PD, BCAR1, RPL21, CMTM8, OSBPL5, LCE1E, PPP1R16A, HR, BCCIP, HABP2, PROC, ZCCHC3, EGFR, MOGS, CCNJL, RPL8, LAMB3, COX4I1, PLEKHA7, HLA-A, MYDGF,
PCBD1, TYMS, GATD1, FAU, ANO7, DRP2, GNA15, FANCC, F8A1, ATP5IF1, TFF3, ZNF703, FBXW5, UTP23, IL36G, SLC1A5, TEN1, TMEM256, CDC6, IRX3, GNA11, GALNT8, NTHL1, TEX264, ADCK2,
DOCK6, CASP7, S100A11, TLDC2, VOPP1, KYAT3, SYTL2, TAPBP, TMEM14C, MAP10, ZG16B, FOXD1, RPL4, KRT20, SCGB1A1, SRI, CYB561, XPNPEP2, ABHD14B, SLC2A10, TBL2, SYT7, ATP6V1F, TCF19, DSN1,
DLGAP5, PRR15L, CIB2, XRCC3, XRCC6, CDT1, DPP9, CDCA8, RBM23, LYPD8, IRS2, RAB26, TSR2, VILL, KLF5, NUDT16, BTN3A1, MCM7, RGS10, PLAAT1, GAPDH, TMEM18, OIP5, NUF2, FSCN1,
L1TD1, CASP4, EPS8L3, SPIRE2, RPH3AL, CDX1, NTN4, MAN1B1, IL17RB, CENPA, DHRS7, SKA3, DNPH1, RBM38, MRPL3, GRN, SPICE1, CAV3, NECAP2, PON1, ABCA4, CTNNAL1, MRPL13, SDR16C5, CRACR2A,
TRIM28, TRPA1, ITGB4, RPL15, NT5C3A, EEF1D, GPR153, NDUFS5, GSTA1, LITAF, NEDD9, PRR11, A1CF, BCL2L13, NUSAP1, CRELD2, SLC7A11, MDK, SACK1H, BEND5, UBE2T, NHERF2, KLHL29, NDUFAB1, MARVELD3,
MCU, SGO1, KIF19, KAZALD1, CCN6, CDC20, GFI1, SLC2A4RG, SEC14L3, HEPH, ARHGEF33, C9orf78, RPL38, UBE2C, TMEM54, SRP9, NUCB2, SP100, COMT, CKS1B, CNTNAP3B, ARHGEF35, SKA2, GALNT3, CLRN3,
MED29, RAPGEFL1, TSPAN15, AZGP1, BCL2L14, RPL34, RDM1, NOMO2, HIRIP3, FCGRT, CTTN, RSL1D1, FAM110C, HPGD, RHOF, TMPO, RAPGEF3, IRF7, PRODH, BAIAP2L1, DDX11, STARD10, MMACHC, BTBD2, NDUFB10,
H1-10, CDC50B, SPIN4, YIPF3, DSC3, APOM, RPL6, IFI27, INAVA, C6orf47, HAAO, TPM2, PRELID2, TMEM263, MYO7B, SLFN11, ARHGEF2, CAPN8, MAOA, MGST2, POLE, RPL29, TGOLN2, SSTR1, HNF4G,
PRTFDC1, ST6GALNAC2, RAB4A, NDUFB5, CLMN, KLK1, LMNTD2, PKIB, MYOM3, PLEKHG3, SLC26A6, POF1B, S100A5, KCNK1, RPL7L1, ACOT2, COX5B, KDELR3, CCDC83, SC5D, CHCHD2, TRABD, RPS2, CENPV, RPL31,
DDX59, PLEKHJ1, EIF3E, GPRC5C, UBE2V1, NSD2, ARL6IP1, SLC16A9, NDUFA13, RPS5, COQ4, TLCD3A, VPS37B, NAP1L4, SCEL, AOC1, NDC80, IL10RB, ARHGEF5, CLCA1, ANXA13, THAP12, RABL6, EFNA2, RFNG,
FUT4, DGAT1, CCDC107, MFSD6L, CKAP2L, SSR4, TSPO2, UGT2B7, RPS19, LLGL2, CKAP2, AKR1B10, UBXN11, RNASE4, FGFR1OP2, RNASEH1, EPCAM, LAMA1, LTAP1, ACOT7, PAGR1, HMGCL, ECM1, QSOX1, PGK1,
MOGAT1, LDLR, MAGED4, CRB3, SLC67A1, LAD1, ISL1, STAU1, MRPL18, SDK2, MAPK13, DTL, PSMG2, HMGA1, PUSL1, ZNF511, FAXDC2, NCALD, IL17RE, RCCD1, LNX1, TRIB3, SERPINA12, CEP55, TRNP1,
GUK1, TJP3, RPSA, MYO1D, ELP5, MOGAT2, VAMP5, P4HB, XBP1, SMIM22, PRDX5, ELF3, XRCC4, SHROOM3, ZACN, CREB3L1, MVK, FDPS, RHOT2, SLC40A1, MRPL42, FGFR3, SPINK4, IL1B, ST14,
SLCO2A1, TOP2A, IFI16, FOXA2, WNK4, DDX60, GRIP2, CANT1, NEBL, TMEM61, STXBP6, FMOD, DQX1, MRPS18A, GOLGA3, ID4, PGAP3, LSM1, ARLN, COX7C, PBK, DLL1, EPHB4, ASF1B, NDUFS7,
KRT18, TTC22, CCNB1, ZWILCH, PPP1R3E, ZBTB7C, GNPNAT1, PRSS2, SCIN, CHST5, RASEF, HOXC11, TSPO, PRC1, PEMT, DECR1, CTNNBIP1, GMDS, FDFT1, S100A14, SELENOW, BTNL8, TMED9, NUP210, AVPI1,
CYP27A1, CD58, SLC22A23, ANAPC11, OS9, POLD2, CD55, CRACD, LDHB, FEZF1, LOC112694756, B4GALT2, PPIF, NUDT15, CHRM4, NUDT5, PXDN, CDCA3, BSG, ADM2, MISP3, TOR4A, KBTBD11, MRPL10, KPNA2,
TRPT1, CD44, RPL7A, BCL6B, UTP3, STOML1, AGR2, NDRG1, C4orf46, RPS15A, BSPRY, SLC27A3, ACTMAP, TOM1L1, CHRFAM7A, ASPHD2, MTIF3, CDC25B, AREG, HIP1R, CAPN15, ACP3, FFAR2, RNPS1, FOXP4,
THNSL2, GFPT1, EPB41L4B, TIMELESS, TC2N, SPIDR, RPL12, RMI2, DHRS9, DBI, PDIA4, DDAH1, RPS20, WNK2, DAXX, GPKOW, RASSF7, MUTYH, B4GALT4, ENOSF1, NCAPG2, PTPN7, DNALI1, IFI44, SGO2,
MFSD12, RAP1GAP, AGR3, ARHGEF16, PEG10, USH1C, PKP2, TNFRSF10D, SULT1A3, ATL1, AGPAT2, PDIA5, KIF4A, ANKRD37, MTHFD2, TACSTD2, GRHL2, CKAP4, CDC26, BCL11B, KLF16, RAVER2, SPHK1, BCAT2, BHLHA15,
CENPK, MARCKSL1, IER3, SOWAHC, ILF3, SUCLG2, PIWIL4, HS3ST3B1, PARD3, LRRC26, CAPN5, TMC7, PLSCR1, PADI3, OCIAD2, YY1AP1, NUCKS1, SEC14L2, HPDL, CALR, ERCC5, PDIA3, APOL6, FZR1, NECTIN1,
HMGN4, ZFAND1, AMBP, VSIR, PCLAF, CRKL, CYP2S1, B3GALT6, KIF18A, F2RL1, AMN, GALNT12, CCAR2, CHMP5, COX6C, CENPQ, RNASEL, NDUFA11, MRPL15, SRC, LGALS4, CDCA4, LSR, CLDN3, IL6R,
WDR45B, PRELID3B, GPC3, AHCY, BIRC5, TGFBI, MFGE8, GRAMD4, CENPF, DAPK3, ORMDL3, SPATS2L, PLPP5, HSPA2, ST6GALNAC6, SLC17A5, HMMR, DHFR2, ANKS4B, SRPRB, PYCR1, RBMX, PHGR1, SMC4, P3H2,
CD52, CSRP3, TPI1, DNAAF3, MIA3, SLC35D2, PSMG4, SHF, TCN2, KHNYN, NOP53, EIF2AK1, CCRL2, DNAJC12, ATP2C2, IFNGR2, GNL3, IER3IP1, SUN2, RAI1, PCCA, HS3ST1, CLEC18A, XPNPEP1, EXOC3L1,
ARSL, PHETA1, RPL17-C18orf32, FGFR2, LAP3, CD63, ANLN, RPLP0, ZNHIT3, LTBR, SLC18A1, TMEM253, GGT7, IGFALS, PTPRH, HTATSF1, SFR1, PRSS51, PCK2, STX19, ST3GAL4, PDLIM1, GGPS1, GUCD1, PLCXD3,
CHMP4B, TIMP1, TOMM7, C17orf107, BAK1, SCNN1A, NPM1, TDP2, TACC3, AKAP4, GPX2, ECT2, ERGIC1, MYBL2, TRIM14, MOB3A, FAM111A, LBR, TTC38, SYF2, RNASET2, PRPF38B, ARHGAP1, PKP3, HMGB2,
GRTP1, CSTPP1, IRF6, SYTL5, SAMD9, FAM3D, APOF, RER1, YAE1, STK31, TMPRSS4, MYO15B, RPN1, MUC5AC, ALKBH7, FGFR4, DEGS1, DCTD, ABCB10, PEX10, MBD4, KDM4B, SCRIB, CAMK4, TCEA3,
NCLN, BRI3BP, HGD, TMED10, PLEKHG6, NCAPG, OSR2, NUBP2, RASD1, HNRNPA1, CENPO, PSMB9, SLC25A21, SLC7A1, PTTG1IP, INSL3, RPS27, INSIG2, JPT2, PRR5, C19orf53, RRBP1, ITLN1, ETS1, CGN,
HOXD1, B3GALT4, ALDOB, NCBP2AS2, CDX2, SH2D4A, DBNDD2, RFLNA, MOGAT3, JSRP1, AKR1C3, SDCBP2, ZG16, ENTPD6, SIVA1, CD163L1, FAM120AOS, CENPW, PLPP2, PQBP1, RPL36A, NUDT12, SERPINB5, CKLF, RAB40C,
AURKA, ABHD10, MAMDC4, TBCA, GBA2, SLC2A2, COQ8A, TMEM44, SART3, CRCP, RNF181, TMEM214, EXPH5, FANCI, NIPAL2, SLC52A2, GDPD2, CDHR2, BHMT, LMNB1, MND1, C3orf38, B4GALNT3, TMEM109, GBP2,
HDHD3, RNF24, RASA4B, RASD2, INHA, SEL1L3, CRACR2B, KLHL32, RPS6, GNA14, PGAP4, TOR2A, APOBR, MAD2L1, B3GNT6, C2CD4A, RPS26, RAB27A, CDCA7L, MICOS10-NBL1, TM4SF4, ESRP1, IARS2, REDIC1, PRB2,
EIF2D, IFI27L1, SMIM44, UBL4A, TTC39A, NDUFA7, ACSS1, ATP5PB, SNAP23, TXNDC12, SLC35D3, CLEC18C, TMEM123, AUTS2, RPS24, RHNO1, SERINC3, SEPTIN10, SLC45A3, CD99, MYADM, ZC3H3, ANO1, YIPF6, MDFI,
SEC16A, GSN, BOLA1, NOMO1, SRD5A3, ERBB3, CEACAM6, SYTL4, SEPTIN9, BEX3, INF2, SLC35A1, BST2, AKAP1, ASPH, MYL12A, REC8, KNTC1, NEU4, TSTD1, ADIPOR2, EBPL, TRAM2, ABT1, PLAC8,
NRM, PRR13, AKR7A3, TP53I11, RBP4, CPE, ARHGEF39, UHRF1, SHISA3, CMTM6, DLX4, RPL39, SMIM38
